Perturbed factor: YY1 (DataSet_03_385)
Species: Homo sapiens
Database: KnockTF
Method: differential expression after knockdown or knockout of a transcription factor or cofactor; direction is not given

Most changed genes, in the source's order (500):
RGPD6, SAMD11, CHRM5, HSD17B3, MAP4K1, PTGDS, CAPN3, JPH3, LCN12, MACC1, SOX10, CIDEB, SACK1E, FBLN5, FKBP6, SGK2, NOXO1, CPM, GGT5, KCNE2, MARVELD1, TMEM216, PCDHGA1, NODAL, SULF1,
AMN, XIST, LRRC8E, QPRT, CASS4, GPR18, GRK1, LIMS2, MMRN2, USH2A, VPREB3, FAM86B2, CD27, COL5A3, CSDC2, SPATA12, OR52A1, CHRNA3, EVI2B, DLEC1, LSP1, APOBEC4, BAIAP2L2, BLID, CIMIP2C,
CCDC160, CMTM5, ENTPD8, MAP7D2, MYBPHL, OMD, RNF150, RUNDC3B, SLC67A1-AS, TMEM89, TCEANC, TSHR, TMEM98, OR52N1, ADAMTSL1, ATOH7, BCRP3, CABP4, DEF6, CIMIP2B, GRIK3, HTR2B, LYL1, MXRA5, NAPSB,
NTSR1, PLA2G10, PPEF1, RAB11FIP1, SELPLG, SLC6A20, SULT2B1, TMEM119, TMEM278, UQCRHL, C10orf95, ALPL, CLCN4, CTSZ, GLIPR1L2, PAK3, PTX4, RPGRIP1, HSPB7, TYSND1, CD248, CSRP1, DAB2, DPY19L2P4, CIMIP2A,
GOLGA6A, GSTM5, KY, LAMA2, LILRB3, MYO3B, PATL2, PRCD, QRFP, RASGRP4, RFPL2, SCGB3A2, SIGLEC10, SLC23A1, TBC1D26, TEDDM1, TNNT1, UGT8, WDR38, GREM1, CDKL3, BGLAP, GALR2, EIF3CL, ABCA17P,
FAM66E, TAC4, PMS2P5, PCA3, IQUB, C12orf60, C2orf66, CHST6, DMBT1, DRD4, FZD9, INHBC, LRIT3, TGFBI, FAM151A, ATP2C2, MMP19, LDLRAD2, ADRA2B, CILP, GUCA1B, COL6A3, GHRL, SFT2D3, CARD9,
FAM153A, ADAM8, ADAMTS17, ASB9P1, CFD, CLDN20, CRIP1, CYBA, NALF2, GBGT1, GCNT1, GRM1, ITGB2, KCNN4, LDHAL6A, MAPK4, MATK, MEGF6, MTRNR2L3, MYEOV, N4BP3, NKX6-1, PTPN3, PTPN7, RAB25,
RGS8, RHOXF2, RSPH1, SEMA3C, TAS2R20, TIE1, TMEM220, TRIM67, TTLL2, UMODL1, USP44, VSTM2L, COL3A1, PHACTR1, PAPLN, GABRG2, MAB21L1, IDI2, AFF3, CCNI2, CDC42EP5, DRD2, COL1A1, CACNA1D, HRCT1,
HYLS1, PGM5, ST14, SUSD5, CDC14C, PLA2G6, DAAM2, KCNMB4, H2BC4, MADCAM1, ROBO4, ANKRD36BP1, ADAMTS2, C3orf49, CD5, CNN1, KCNT1, REPS2, SGCG, SLC10A5, SNORA5C, ZNF214, POTEE, COL8A1, PSORS1C1,
MAML3, PCDHA8, PROM2, COL1A2, TEX56P, ANPEP, C6orf163, PEDS1-UBE2V1, FER1L5, GDPD3, HTRA3, VWA3B, DHX58, ANKLE1, BARHL1, VGLL3, FAIM, AKR1B15, BCYRN1, NWD1, KCNN3, POU5F1P3, SGSM1, PRICKLE4, GARIN1A,
GNRHR2, EFCAB10, RAB40AL, H2BC11, MYL9, EPB41L4A, GPAT2, AKR1B10, TRIM61, FBXW10B, IL6R, IGFBP3, GOLGA8IP, RAG1, C9orf163, TUBB1, C22orf23, CHRFAM7A, ADAMTSL5, B4GALT6, YWHAH-AS1, APRG1, CD79A, CDCP1, CDHR4,
CHRNA2, CHST13, COL8A2, CORO6, CUX2, CXCR6, DKK1, DSP, EDA, EGFLAM, EPHA10, EPHA8, EPN3, FAM186A, GPR183, GRAP, GRM4, H1-4, H2AC4, HRH3, HYAL1, ISLR, ITGAX, KCNS2, KIAA1755,
KLF7, LMO1, LRRC15, LRRC7, LRRN4, MARVELD2, MCTP2, MIR155HG, MIR548I1, MRGPRF, MTRNR2L4, MYO15A, MYO1D, MYOZ3, NCF2, NNMT, OCM, OR4K17, OR5H1, PCDHB7, PCLO, PDE6A, PIP5K1B, PRKCQ, PTPRH,
QPCT, RAB42, RIMBP2, S100A3, SATB1, SCRT1, SH3BGRL2, SHISA6, SLC22A1, SLC34A3, SLC39A4, SMPDL3B, SNORA55, SOD3, ST6GAL1, SUSD2, TFAP2C, TIGIT, TMC3, TMEM130, TMEM47, ZC3H12D, ZNF695, STARD5, TNFRSF10C,
PKLR, GPR82, ELF3, SH2D7, SLC24A5, CHST5, PKD2L2, CABLES1, NTN3, LIPT1, ANP32E, PCDHGB6, ERC2, FANK1, POU5F1, GUSBP3, GNRH1, SAP25, C11orf91, IL32, C16orf86, H4C15, PDZK1, DGKG, ITIH4,
PLP1, SCG5, SECTM1, ALDH1A3, RNASE4, AMPD3, RGL4, HSD3B7, DHRS3, MARVELD3, C3orf18, GP6, LRRC56, RNF182, AGBL3, SLC8A1, CD72, CDK3, VASP, DKKL1, EID3, GHRHR, LEFTY2, PGLYRP1, PLEKHG6,
UNC13D, PIPSL, CDRT4, RPSA2, ZC3H12A, SLC5A2, H2AC20, PRDM1, RIMBP3C, ABCB5, SPACDR, DNAJA4, ROCK1, NIPSNAP3B, PCDHA10, SEMA6B, KCNIP4, CIMAP1B, DND1, STARD8, MUC20, KANK3, ROCK1P1, PRG4, HSPA1L,
ITGA2B, AIFM3, ANO4, APLF, ASB14, ASB18, BCL2L14, C17orf107, CLDN3, CRISPLD2, CTHRC1, CXCL2, DQX1, EFEMP1, EVI2A, FAM20A, CIBAR2, H4C2, HMCN1, HOOK1, HSPB9, IGSF9, ITIH2, MOXD1, NAALADL1,
OSCAR, OSR2, P2RY12, PLAC9, SCARNA6, SCN2B, SFN, SNORD91B, STAR, STEAP4, UCN2, VAMP8, CCN6, ACBD5, FPGT-TNNI3K, LLGL2, PRRG1, ABCC9, ALPK1, ITGB4, DTWD2, CLCF1, OPRD1, RAB38, RSPH10B2,
DNAH14, FBXW4P1, LAG3, PMAIP1, PRRG2, RASL10A, TMTC2, PRH1, ATOH8, SLC15A3, MN1, BTBD17, PRKAR2B, ZNF296, NUCKS1, ELAPOR1, TYRO3P, ACSL5, ARGFXP2, CHRM1, DCAF4L1, DNAI1, FABP6, FBXL22, HPDL
